Set: piperacillin-3939
Species: Homo sapiens
Database: Harmonizome dataset CMAP Signatures of Differentially Expressed Genes for Small Molecules
Set type: small molecule perturbation
Association: gene-small molecule associations by differential expression of gene following small molecule perturbation
Measurement: gene expression by microarray

Increased expression (100):
ABCC8, ADAMTS7, AKAP13, ALDOB, ARTN, ASAP3, ATP11A, BCL2, BCL2A1, C1QL1, C8B, CACNB1, CASP2, CCKBR, CD177, CD6, CD70, CD8A, CDKN1C, CEP290, CERS4, COL3A1, CR1, CRYGC, CYB5A,
DCHS1, DGKG, DPF1, DYRK1A, ERCC2, FBLN1, FCAR, FEZ1, FKRP, FN1, FRMD8, GP2, GRAMD1B, ICOSLG, IL17RC, IL1RN, ITGAM, ITSN2, KCNH2, LIME1, LLPH, LRRC75B, MARK1, MFSD6, MORN1,
MST1R, MUC13, N4BP2L2-IT2, NRDE2, NTRK3, NUP50, NYNRIN, PAPPA2, PER1, PGAP3, PGLYRP1, PHLPP2, PHOX2A, PMS2P3, PNMA8A, PPP1R12B, PQBP1, PRTN3, PTAFR, PTGER4, RAPGEF5, RBMS2, RBP4, RGS14, RGSL1,
RIPOR2, RNASE2, RUNX1, SERHL2, SERPINB3, SFI1, SGCD, SLIT1, SNRNP200, SPON1, SPRY4, SSTR2, STIM1, STOML1, STUM, SYNDIG1, SYNE1, TBXT, TDRD12, THAP3, THY1, TNFRSF11B, UBA6, VAMP1, WHRN

Decreased expression (100):
ABCC2, ACP3, ADAMTS13, ADCY7, AIPL1, AMPD1, ANXA2P1, BET1L, C11orf21, C1QB, C1QTNF3, CARTPT, CDKN2D, CEACAM4, CEP41, CFAP45, CIDEB, CTRL, CYP4F11, DGKE, DMTN, EDAR, EMID1, ETV6, FBXO31,
FKBP10, FLT4, FSTL1, GAB1, GCGR, GCNT2, GPR3, GPRIN2, GSAP, H2AC13, H4C1, HSD17B14, HTR1E, HTR1F, HYI, IFI35, IFIT1, IFT54, IL2RG, IPO8, IRF7, ITGA8, KANSL1L, KCNMB1, KLHL29,
KPNA5, LMO7, LOC729164, MACROH2A2, MAOB, MSI1, NLGN1, NOTCH4, OTUB2, OVOL1, PADI1, PADI3, PCDH17, PDE12, PIM2, PRKG2, PTPN14, PTPRM, PYHIN1, RAB40AL, RCN1, RGL1, RHBG, RNF123, RNF126P1,
SAA4, SELL, SEMA6D, SETBP1, SLC8B1, SMR3A, STRN, TAOK1, TFAP4, TINF2, TLR5, TM4SF4, TM4SF5, TSC22D4, TTLL1, USP19, WDR62, XDH, ZBED4, ZDHHC14, ZNF35, ZNF484, ZNF682, ZW10, ZXDB
